# crizotinib_MIA PaCa-2

Organism: Homo sapiens
Source: Harmonizome dataset Tahoe Therapeutics Tahoe 100M Perturbation Atlas
Set type: drug perturbation
Association: gene-drug perturbation associations by differential expression of gene following drug perturbation
Measurement: gene expression by RNA-seq

crizotinib perturbation in MIA PaCa-2 cell line (Tahoe Therapeutics)

Increased expression (100):
TXNRD1, ERRFI1, MACF1, TRIP12, ITGB1, ZFAND3, SLC4A7, BCAR3, JMJD1C, CAPRIN2, PSD3, ANKRD11, RTN4, SMURF2, RCOR1, SPAG9, SCD, ARHGAP5, APP, CENPF, KMT2C, IGF2BP3, ZEB1, ASAP1, AHNAK,
SLC20A1, CTNNA1, KPNA4, USP9X, USP34, PUM2, HNRNPA2B1, IGF2BP2, WWTR1, TMEM41B, HSPA5, MARCHF6, SFPQ, RBM39, RABGEF1, ADAM17, DYRK1A, ANKRD17, UBR5, OGA, BIRC6, TM4SF1, FMNL2, PPP2R2A, SRGAP1,
NPM1, SLC38A2, TFPI, CNOT1, MATR3, TOP1, WAC, TSC22D2, RAPGEF6, YWHAQ, VCL, DNAJB6, YWHAE, MKI67, SRPK2, RERE, ZBTB38, FNIP1, ERBIN, ECPAS, CUL3, OLA1, DHX15, ECT2, YWHAZ,
IPO7, EREG, UAP1, AFF4, TRA2A, KCMF1, TNPO1, STRN3, EEF2, MEMO1, LUC7L2, CHD1, QKI, EIF4G2, CSNK1A1, TBL1XR1, UBR4, NCKAP1, FXR1, MYH9, GLS2, HIF1A, LRPPRC, GSK3B, RASA2

Decreased expression (100):
VIM, PTMA, TMSB10, GAPDH, MT2A, SERPINE1, TP63, SEMA3A, DLG1, HSP90B1, ESYT2, IL1RAPL1, POTEF, RNF213, EFNA5, P4HB, CD44, GBE1, FTL, SEMA3C, EPHA4, RPS6, HLA-B, RPS8, RASSF8,
CADM2, RPS12, MT1E, TXNIP, MT1X, P4HA1, WARS1, EIF2AK2, RPS19, NFKBIA, FTH1, RPS3, RPL36, RPL18, HILPDA, PLEKHA4, ZDHHC14, TNS3, RPL35, HSPG2, NFAT5, RPL12, HMGA1, TGM2, NDRG1,
RPL35A, DNER, HLA-A, PTPRF, GNPDA1, CALR, PARP14, RPL37A, PLIN2, ANKRD26, DDX60L, GYS1, CSMD3, PFKFB4, ZFP36L1, SERPINA3, TRIM56, IFIH1, GPRC5A, MYOF, TNFAIP2, RPLP2, COL5A2, PLOD1, ZNF638,
DDX60, HSP90AA1, SLK, PDK3, RIGI, RPL26, TNFRSF6B, GNGT1, CFAP299, RPL34, GOLGA4, SLC25A37, RPS2, RPL19, ARL4C, NR2F1, GLG1, CBX3, RPL37, OAS3, LMNA, IFITM1, PCDH1, ECE1, ANGPTL4
